Set: Hnf4Α Localization Correlates Failure GSE134422 1
Species: Homo sapiens
Database: Enrichr library RNAseq Automatic GEO Signatures Human
Study: GSE134422
Set type: genes differentially expressed between conditions of a GEO RNA-seq study

Up-regulated or higher (250):
ADAMTS1, ADAMTS12, ADAMTS2, ADAMTS5, ADCY3, ADGRF5, AEBP1, AKT3, ANK3, ANKRD1, ANTXR1, AOC3, APOLD1, AQP1, ARHGAP23, ARHGAP31, ARHGEF17, ARL4C, ASAP1, ASPN, ATP1B3, BACE2, BCL2, BGN, BHLHE22,
BICC1, BTG2, C11orf96, C1orf198, C1QTNF1, C7, CACNA2D1, CALCRL, CAV1, CAVIN1, CCDC3, CCN2, CCN4, CD34, CD93, CDH11, CDH6, CFTR, CHI3L1, CLIC6, CLSTN1, CLSTN2, COL12A1, COL14A1, COL15A1,
COL1A1, COL1A2, COL3A1, COL4A1, COL4A2, COL4A4, COL5A1, COL6A2, COL6A3, COL8A2, CPZ, CRIM1, CRISPLD2, CXCL12, CYBRD1, CYYR1, DAB2, DACH1, DACT1, DCDC2, DCN, DPT, DPYSL3, DUSP5, EDIL3,
EDNRB, EFEMP1, EHD2, EHF, ELK3, EMCN, EMILIN1, ENDOD1, ENG, EPB41L2, EPHA3, ESAM, ETS1, F2R, FABP4, FAP, FBLN5, FBN1, FILIP1, FILIP1L, FKBP10, FLNA, FLT1, FMOD, FNDC1,
FOXF1, FZD1, GALNT15, GJA1, GLI3, GPR176, GUCY1A1, GUCY1A2, HAS2, HDAC7, HEPH, HEYL, HGF, HHIP, HK1, HSPG2, ID3, IFI16, IGFBP3, IGFBP5, IGFBP7, IL33, INTS6L, IQGAP1, IRAK3,
ISLR, ITGA9, ITGBL1, JAG1, JCAD, KIRREL1, KLF4, KRT17, KRT23, KRT7, LAMA2, LAMB1, LAMC3, LBH, LCA5, LOXL1, LOXL4, LRCH2, LRRC32, LRRC8C, LTBP2, LUM, MAP1B, MAP2, MAP9,
MARCKS, MCAM, MEF2C, MFAP4, MKI67, MMP14, MMP16, MMP2, MMP7, MMRN1, MMRN2, MOXD1, MSC, MSRB3, MYLIP, MYO7B, MYOF, NEDD9, NES, NEURL1B, NOSTRIN, PAMR1, PCDH17, PDE4D, PDGFD,
PDGFRA, PDZRN3, PECAM1, PLAT, PLCXD3, PLVAP, PLXDC2, PLXND1, POSTN, PRKG1, PROM1, PTGIS, PTGS2, PXDN, RBMS3, RGS2, RGS4, RGS5, RNASE1, RNF122, ROBO1, ROR2, RSPO3, S100A6, SCN7A,
SCRN1, SELENOM, SEMA3C, SEMA3E, SFMBT2, SLC12A2, SLC25A24, SLC25A36, SLC2A3, SLC44A2, SLC6A6, SLFN11, SLIT2, SMOC2, SNAI1, SOX4, SPARC, SPARCL1, SPP1, SPRY1, SRPX, STC1, STEAP4, STING1, STK39,
STMN2, STON1, SUSD2, SVEP1, SYNPO2, SYTL2, TBX2, TCF4, THBS2, TIMP1, TIMP2, TINAGL1, TMEM200A, TMEM204, TNFRSF21, TNXB, TPM4, TRPC4, TUBA1A, UNC5C, VCAN, VIM, VTCN1, VWF, ZEB2

Down-regulated or lower (250):
MREG, CRY2, RXRA, USH2A, ENPP3, PAN2, FTCD, C3orf85, FRRS1, IGFALS, TTPAL, CARMIL3, LRRC3, ENO3, PPM1K, MT1X, CH17-472G23.4, NR1I3, LRRC37A7P, TMEM131L, TMPRSS9, AQP11, CTPS1, GNE, SSTR1,
GPC5, MT1H, COQ10A, HSD17B14, CBLN3, ACVR2B, DHRS4L2, DHRS1, AASS, SLC25A18, SLC25A52, ZGPAT, CYP4F12, FAAH, SPSB3, ACADSB, RORC, ST3GAL6, CHAD, ABCC6, KDM8, AC096949.1, SFXN5, GCNT1P3, PID1,
GALK1, GRIN2B, NBPF14, BBOX1, OSBPL6, THSD4, AKR1D1, PKLR, NR1I2, RP11-162P23.2, GPD1, SLCO1B3, SLC20A2, BCHE, PGM2, SBF1, SLC16A10, UPB1, CYP2D7, EXPH5, GLYCTK, DHODH, SLC22A1, GAS2, ACSM2B,
CYP3A43, PPP1R1A, ASPG, GPR180, MAN2A2, SMOC1, GCK, TMPRSS6, SUGCT, AKR1C1, FANCC, ERRFI1, SEC14L4, SIGIRR, DCXR, RP4-583P15.15, NPIPB15, THRSP, SLC19A2, IYD, CTNNA3, F11, CROCC2, ADRA1A, EPHX2,
GASK1A, GRB14, ARMC6, NPC1L1, AMN, VARS2, PGAM2, LOC102723475, ALDH1L1, ACADS, KANK4, MOGAT2, SRD5A2, ARHGEF26, ACADL, DGAT2, CMBL, SLC6A13, FOLH1B, IL1RN, PER2, ADRB2, LYNX1, OPLAH, NCAM2,
HGFAC, EFHD1, ASB9, ACACB, GFRA1, GPER1, GGACT, ZCCHC14, ABCC6P2, LCAT, CNKSR2, SHD, CCND2P1, CES3, PITPNM2, SLC45A3, AVPR1A, SREBF2, SLC47A1, DCDC1, APBA1, HCN3, MT1M, MGMT, NEIL1,
ZG16, HPGD, ATP11C, C3P1, RTTN, SLC28A1, IL1RAP, FNIP2, FTOP1, CHRNA4, SLC17A2, HAO2, TRABD2B, GBP7, LIPC, SELENBP1, GPAM, ZNF680, TBC1D14, KCNN2, CHID1, SMO, LSS, RGPD2, KLF13,
QPRT, ESR1, SULT1E1, F8A1, SLC22A7, ADCY1, GCDH, HYCC2, RAD54L2, GLYAT, FAXDC2, NEU4, LRP1B, PNPLA3, AFMID, SEC14L3, HOMER2, MME, PSAT1, RCL1, TBL1X, NBPF13P, CAPN5, HAAO, AMER1,
CFAP57, KHK, SLC22A10, SYBU, CYP4A22, PSD4, MAMDC4, SLC22A25, MTARC1, SARDH, THOP1, ACSM5, ZBED10P, IL6R, ACACA, TRHDE, POLE, RP11-345J4.3, SORL1, ACSS2, SLC25A10, LHPP, MT1G, CYP1A2, CDHR5,
FXYD1, IL17RC, AADAT, MT1F, SLC19A1, ABCC9, NDST1, IGSF9, UTS2B, CACNA1H, BCO2, SLC25A37, PPP1R26, RAPH1, RAPGEFL1, TKFC, PDE4DIP, OAT, SHH, PCOLCE2, GHR, CYP2C19, DDC, ADGRG6, RP11-959F10.6
